West Nile Monocyte-Derived Dendritic GSE136342 4
Homo sapiens, Enrichr library RNAseq Automatic GEO Signatures Human

Study: GSE136342
Set type: genes differentially expressed between conditions of a GEO RNA-seq study

Up-regulated or higher (250):
ABRACL, ADAR, AIM2, AMOTL2, ANKRD22, ANO7L1, APOBEC3A, APOBEC3F, APOBEC3G, APOL1, APOL3, APOL6, AXL, AZI2, BATF2, BATF3, BAZ1A, BCL2L14, BLVRA, BLZF1, BRIP1, C17orf67, C1GALT1C1, C21orf91, C3orf38,
C5orf15, CALCOCO2, CARD16, CASP1, CASP3, CASP8, CBR1, CCL3L3, CCL5, CCL8, CD274, CD38, CD40, CD80, CD86, CDC73, CFLAR, CGAS, CMPK2, CNP, CSRNP1, CXCL10, CXCL11, CYRIA, DDX60,
DDX60L, DEFB1, DENND1B, DENND5A, DHX58, DIPK1A, DNAAF1, DNAJA1, DTX3L, DYNLT1, EIF2AK2, EPHB2, EPSTI1, ETV7, EXOSC9, EXT1, FAABTP, FAM177A1, FAS, FIGLA, FOXN2, FPR3, GALNT3, GBP1, GBP1P1,
GBP3, GBP4, GBP5, GCH1, GCNT4, GMPR, GNB4, GPR180, GRIN3A, HELZ2, HERC5, HERC6, HESX1, HIF1A, HPS5, IDO1, IFI16, IFI27, IFI35, IFI44, IFI44L, IFI6, IFIH1, IFIT1, IFIT1B,
IFIT2, IFIT3, IFIT5, IFITM1, IFITM2, IFITM3, IFNA8, IFNL1, IFNW1, IGFBP4, IL10RA, IL15RA, IL27, IRF1, IRF7, ISCA1, ISG15, ISG20, ITIH4, JAK2, KARS1, KAT2B, KCTD14, KIAA0040, KLF6,
LAG3, LAP3, LILRB1, LY6E, LYSMD2, MAP2K6, MASTL, MCOLN2, MICB, MNDA, MOXD1, MRPL40, MT2A, MX1, MX2, MYD88, MYL12A, NCOA7, NEXN, NIBAN1, NLRC5, NMI, NR4A3, NT5C3A, NT5C3AP1,
NUB1, OAS1, OAS2, OAS3, OASL, OPTN, PARP14, PARP9, PCGF5, PDGFRL, PLAAT2, PLS3, PLSCR1, PMAIP1, PML, PNPT1, PPA1, PPM1K, PSMA2, PSMA4, PSMB9, PSME1, PSME2, RAB8A, RABGAP1L,
RBMS2, RERE, RIGI, RNF138, RNF19A, RNF19B, RNF213, RP11-195B21.3, RSAD2, RTCB, RTP4, RUMY1, RUNX3, SAMD9, SAMD9L, SAMSN1, SCIMP, SECTM1, SERPINB1, SERPINB9, SERPING1, SFT2D2, SIGLEC1, SLAMF7, SLC25A28,
SLC38A5, SLC71A1, SLFN12L, SP100, SP110, SP140, SPATS2L, SPTLC2, SRGAP2, SRGAP2B, SRGAP2C, SSB, STAT1, STAT2, STIMATE, STOM, TANK, TAP1, TAP2, TDRD7, TENT5A, TFEC, TGM1, TINF2, TLR3,
TMEM268, TMX1, TNFSF10, TNFSF13B, TOR1B, TRAFD1, TRANK1, TRIL, TRIM21, TRIM22, TRIM25, TRIM31, TRIM34, TRIM5, TXN, UBE2L6, UBE2Z, USP15, USP18, VAMP5, WARS1, XAF1, XRN1, ZBP1, ZNFX1

Down-regulated or lower (250):
ABCE1, ABHD4, ACOX1, ACOX2, ADK, ADNP, AGO1, AGO2, AKR1C3, ALDH3A2, ALKBH5, APEX1, ARHGDIB, ASPHD1, ATG9A, ATP2B1, ATP5MC1, ATP5MC2, ATP5MC3, ATP5PB, ATPSCKMT, BCAS2, BCS1L, BLVRB, BRI3BP,
BRK1, BTF3L4, C19orf53, CA2, CACUL1, CALU, CBX5, CCNY, CD36, CDK5RAP2, CEP20, CHST2, CIAO1, CLN8, CNOT9, COMMD3, COMMD3-BMI1, COMMD9, COPS3, COQ9, COX18, CRIM1, CYB5R1, CYP1B1, CYP27A1,
DAB2, DCAF13, DDB1, DDX18, DEMA1, DKC1, DMAC1, DNAJC3, DOK3, DPYD, DUSP7, DYNC2LI1, EBNA1BP2, ECE2, ECHDC1, EEF1AKMT1, EEF1B2, EEF1E1, EIF2B3, EIF3B, EIF3K, EIF3L, EIF4A2, EIF4B, EMC3,
ENC1, EXOSC5, EXOSC7, FADS1, FAM162A, FAM168B, FARSB, FBXO38, FDXACB1, FH, FIS1, FOS, FOXRED2, FTH1, GAN, GASK1B, GCLC, GEMIN4, GGCT, GLTP, GNA12, GON7, GPAT3, GRPEL1, H3-3A,
H3P6, HACD3, HAUS8, HILPDA, HLTF, HNMT, HSD17B4, HSPA9, IFNGR1, IL16, IMPDH2, INIP, INSIG1, INSR, IRGQ, ITPRIP, IVNS1ABP, KCNAB2, KIAA0930, KIF22, LAGE3, LARS1, LDHB, LDLRAD4, LETM1,
LYSET, MAP3K3, MARCHF6, MEIKIN, MITF, MMACHC, MMP9, MORF4L1, MORN2, MOSPD1, MRFAP1L1, MRPL15, MRPL3, MRPL36, MRPL43, MRPL51, MRPL57, MRPS27, MRPS5, MRPS7, MRRF, MRS2, MRTO4, MTPAP, MYG1,
NARS1, NDUFA8, NDUFB9, NDUFS1, NEMF, NOP58, NPL, NPM1, NT5DC2, NUDT5, NUMB, OXA1L, PABPC4, PAM16, PARL, PARVG, PCBD1, PCM1, PDGFC, PDHB, PDXP, PHF20, PLIN2, PNKD, PNPO,
POLR1C, POP5, PPIF, PPP1R7, PRDX1, PRPF8, PTPN22, RAD51C, RAMAC, RASAL1, RPL13A, RPL15, RPL29, RPL4, RPL5, RPL7A, RPL7L1, RPLP0, RPS6, RPS6KA1, SAMM50, SBNO1, SDC2, SEC22B, SERINC5,
SFXN4, SGK1, SH3BP5, SIGLEC7, SLC11A1, SLC12A2, SLC12A6, SLC16A1, SLC16A6, SLC20A1, SLC25A40, SLC25A5, SLC37A2, SLC48A1, SPRING1, SPTAN1, SQSTM1, SRGAP1, SRPRB, SRSF6, ST18, STIP1, STRAP, TBC1D2, TBC1D24,
TDP2, TFB2M, THYN1, TIMM10, TIMM21, TMEM138, TMEM14B, TMEM97, TNFRSF1B, TNFSF14, TOB1, TOR1AIP2, TRAPPC2L, TRIAP1, TTC3, UBASH3B, UCK2, USP22, UTP11, WDR12, WDR91, ZBED11, ZMIZ1, ZNF331, ZSWIM7
